# RPL19

Organism: Homo sapiens
Source: Harmonizome dataset LINCS L1000 CMAP CRISPR Knockout Consensus Signatures
Set type: gene perturbation
Association: gene-gene associations by differential expression of gene A following perturbation of gene B
Measurement: gene expression by L1000 assay

ribosomal protein L19. Ribosomes, the organelles that catalyze protein synthesis, consist of a small 40S subunit and a large 60S subunit. Together these subunits are composed of 4 RNA species and approximately 80 structurally distinct proteins. This gene encodes a ribosomal protein that is a component of the 60S subunit. The protein belongs to the L19E family of ribosomal proteins. It is located in the cytoplasm. As is typical for genes encoding ribosomal proteins, there are multiple processed pseudogenes of this gene dispersed through the genome. [provided by RefSeq, Jul 2008] (NCBI Entrez Gene Database, 6143)

Increased expression (250):
GNAS MIR22HG SCGB2A2 CDKN1A EGR1 MAP7 KRT7 TSC22D2 MAP1LC3B S100P ZMAT3 IER5 SNAI2 HMOX1 AREG TFPI2 AMIGO2 DSP KLF4 ZBTB38 FNDC3B SIK1 ADM ZNF281 KRT23
TENT5A MFAP5 SOX4 APOD DST SLC38A1 MCM2 ZNF91 BRD2 SAT1 IFI27 BTG1 ATF3 MCL1 PERP FHL2 ACKR3 PPP1R15A SCGB1D2 BASP1 TNFRSF10B AKIRIN1 XIC PTP4A1 RRAGC
AKR1C2 GOLGA8A MYO1B MKNK2 USP7 DDX21 MBD2 NEAT1 FTH1 GADD45A EGR2 NRCAM YTHDF1 TNFRSF12A ZIC1 ISG20 ZBTB35 DDIT3 DAAM1 KLF6 RSRC2 WASL MDM2 TUFT1 BBX
MAN2A1 INHBA YPEL5 PMAIP1 CRK MGLL NFIL3 COL15A1 LITAF LPP EGR3 PXDC1 USP47 NFKBIA GADD45B RPS27L MARCKS ANO1 SLC30A1 TIGAR GSK3B ADAMTS5 ARMCX3 DMTF1 RBMS1
IRS1 PRNP RFTN1 CCNA2 PCDH9 PLOD2 JUNB SAMD4A KLHL24 ABCA1 GPNMB TOX3 ATP1B3 RASSF2 HOMER1 JMJD6 PLCB4 TSC22D3 GEM KLF9 DNAJB9 RND3 MITF DUSP5 CUX1
JMJD1C PTPRM POSTN PAWR DDX3X FOSB COL4A5 PIEZO2 LRRFIP1 SLC12A2 TIPARP SERPINB2 GLIPR1 SLC20A1 RAB5A ANKRD11 AKAP12 F2RL1 LAMB1 PALLD RIPK2 EIF2S3 NUP58 KLF10 SQSTM1
MBL2 SCGB2A1 RGS16 MAFF DKK1 MSX1 MEX3C HMGCS2 SERINC1 PHACTR2 OSR2 PLAAT3 KDM6B IFRD1 GREM1 CEL SCAF8 ZNF654 TASOR2 SLC38A2 LHFPL2 CHD1 SWAP70 RAB9A NEDD9
FERMT2 NBPF10 KDM5B LPXN DUSP10 CAMK2N1 ABCG1 ARAP2 CGGBP1 CSNK1A1 NUAK1 TAF9 LAMC2 MPDZ AGR2 SLC19A2 BEX4 RELB SRPX LIPG MVP MICAL2 SCD5 ASPH SLC25A46
ADH1B FOXO1 SLC35D1 ANKRD12 LIMCH1 THBS2 FBXW7 CLK4 MFAP3L EIF5 NSA2 TIMP3 CEBPG TAGLN2 DUSP4 MYO6 GRAMD2B RYBP C21orf91 FRS2 PFDN2 PLXNC1 INSL3 IFI44L IL6ST
ISG15 RAB1A SCAF4 AGAP1 SEC62 TNFAIP3 ATP6V1G1 KRT17 CD83 PTPRD ITPRID2 SCUBE2 ELF1 DDA1 B4GALT1 KRT81 SERPINB5 SMAD7 ZCCHC2 DUSP2 PHLDA2 H2BC21 SEMA6A YBX1 PLK3

Decreased expression (248):
LCN2, CCNB2, BIRC5, POLE2, LYZ, TK1, OIP5, DHCR24, IMPA2, MYBL2, MCM6, AKR7A2, IDH2, KIF20A, PLK1, DLGAP5, LGALS13, FGFR3, KIF18B, RPA3, NCAPD3, DCXR, PDZK1IP1, ANPEP, PRIM1,
MAD2L1, ESPL1, S100A9, PRDX2, NMU, SPC25, ASF1B, KIF11, NUSAP1, HADHA, FOXM1, MCM5, LIG1, SLC2A4RG, ACAT2, RAD51AP1, UBE2C, GINS2, CD320, GLB1, FANCG, SLC37A4, PSRC1, AURKA, RNASEH2A,
KIF15, UNG, NCAPG2, TMT1A, HMMR, TECR, NHERF1, MSMO1, IGFBP2, RACGAP1, TST, OLFM4, CDKN2C, CETN2, TRIP13, PAFAH1B3, TNNT1, SORD, MDK, RANBP1, TMEM106C, NDC80, MPP1, PRC1, CEP55,
HMGB3, MSLN, MSH2, DSCC1, LMNB1, THYN1, HMBS, ASH2L, DCK, LTA4H, CDC7, KIF4A, AKR7A3, CHI3L1, CIT, S100A12, NTS, NQO2, RAD51, TNFSF13B, ADD3, B3GNT1, CDCA3, BST2, NUP85,
SLC6A8, NEK2, P3H2, PIMREG, SERPINB3, INSIG1, GCA, DHCR7, STMN1, TMEM97, SKP2, KHK, CHEK2, RRM2, CCNF, XK, PI3, SPAG5, TRMT5, SERPINA1, ELOVL6, ABCC4, ANO10, RFC5, ELANE,
SIRT3, HMGB2, CASP10, HAUS4, CFI, NSDHL, MTHFD1, PSPH, GINS1, ID1, CRYBG1, POLD1, NBL1, H1-10, G3BP1, BRCA1, APOBEC3G, TEAD4, E2F8, MARCHF8, FEN1, SNX10, NEIL3, JCHAIN, TOP2A,
AURKB, TSPO, XPO7, GTSE1, CSTA, S100A8, COQ8A, RMI1, OGFOD3, ERLIN2, ECHS1, NCAPH, NSMCE4A, BGN, ASPM, PSIP1, CFB, NPTX2, LBR, CPOX, LPAR6, CBR4, GLB1L2, TIMELESS, CDC45,
ARG2, STEAP1, FLOT2, RNPEP, MNDA, FANCL, ANP32E, CDC42EP4, GMPR, MT1E, VRK1, DTYMK, KLK12, FABP6, ISYNA1, LAPTM4B, TBCD, LYPD1, TMCO6, BUB1, SCD, PRUNE2, CENPU, NUP37, FXYD2,
ALDOC, SLC4A1, ZDHHC4, RPIA, BLM, POLD2, GALNT6, IL27RA, CDT1, ZWINT, NME4, CRIP2, DEFB1, NTHL1, SEMA3F, PTPRN2, DENND2B, IL7R, DNPH1, RFC3, HELLS, BCL7C, WT1, TMEM14A, WFDC2,
SUSD4, DHRS11, PGD, THAP11, UBR7, CKS1B, GCAT, NPY, MCM7, TROAP, ACOT7, NES, TYRO3, DUT, NUDT1, TPX2, MBOAT2, SMCO4, LSM2, FANCI, SNRNP25, SKIC8, TRIM14

Link: https://ncbi.nlm.nih.gov/gene/6143
